Gene set: BRD-A39996500_radicicol_SKBR3_3_h_0.04_um
Species: Homo sapiens
Database: Harmonizome dataset LINCS L1000 CMAP Signatures of Differentially Expressed Genes for Small Molecules
Set type: small molecule perturbation
Association: gene-small molecule associations by differential expression of gene following small molecule perturbation
Measurement: gene expression by L1000 assay

Increased expression (43):
1060P11.3, ADGRE5, ANXA2, BAG3, CCN1, CCN2, CD55, CNDP2, DDIT4, DKK1, DNAJA1, DNAJB1, DUSP1, FABP4, FN1, GARRE1, GPM6B, HSP90AA1, HSPA1A, HSPA2, HSPA4L, HSPA6, HSPA8, HSPB1, HSPD1,
HSPH1, IFI27, IGFBP4, IL6ST, KRT18, KRT5, LAPTM4B, MTUS1, NR4A1, PON2, PSPH, RHOB, SFN, SORBS3, STXBP2, TCN1, TGFBI, TIMP3

Decreased expression (67):
SPP1 ALDOB GSTP1 MDK BCL11A STEAP1 NMU DDX3Y JCHAIN SOX11 ACTG2 LGR5 PRKAR2B DPT DEPTOR CCL2 ETS2 S100A9 PLAT CCL19 ARHGEF2 PDZRN3 CD52 CLIC2 CPE
GATA2 CCND2 NCAM1 OSBPL10 SERPINA1 IER3 MYH11 RTN1 HES1 RNASE1 EIF1AY IGFBP2 S100A7 COL14A1 ERBB2 LCN2 SAMSN1 MEIS2 MN1 PEG3 REEP1 TMSB15A GJA1 EPN2 GREM1
CEACAM5 SATB1 OLFM4 SLC39A8 LMO2 SERPINB1 KCNMA1 C7 GUCY1A1 HILPDA ZDHHC11 SLC4A4 LTF NCF2 CEACAM6 LAMP3 NRN1
